# CPC014 MCF7 6H-s1080-10.0

Organism: Homo sapiens
Source: Enrichr library LINCS L1000 Chem Pert
Set type: genes differentially expressed after treatment with a drug or compound
Resource: https://clue.io/

Up-regulated or higher (29):
ADCY2, ADCYAP1, ADH5, ADRA1A, APBA1, ARHGAP28, ARID5B, ARL6IP4, ATP2B1, BCR, CDC20, CERS4, CFH, ETV2, FZD1, GNAT1, GTF2H2B, IDH2, LHCGR, NCK2, NVL, ODR4, P4HA2, PDE4DIP, PSMB10,
PYGL, SLC25A46, TRIM13, VCAM1

Down-regulated or lower (15):
- MVB12B (multivesicular body subunit 12B)
- ZNF232 (zinc finger protein 232)
- DNPH1 (2'-deoxynucleoside 5'-phosphate N-hydrolase 1)
- LRP10 (LDL receptor related protein 10)
- CREM (cAMP responsive element modulator)
- EHD3 (EH domain containing 3)
- AMPD1 (adenosine monophosphate deaminase 1)
- LARP1 (La ribonucleoprotein 1, translational regulator)
- ATP6V0C (ATPase H+ transporting V0 subunit c)
- SYNRG (synergin gamma)
- COPS8 (COP9 signalosome subunit 8)
- RAC2 (Rac family small GTPase 2)
- ME2 (malic enzyme 2)
- DNASE2 (deoxyribonuclease 2, lysosomal)
- ARHGAP25 (Rho GTPase activating protein 25)
